#  Regulation of cancer cell response to immune system in 4T1, BALB/c +OVA+anti-PD-1 antibody VS. BALB/c Foxn1nu/nu hosts

Organism: Mus musculus
Source: BioGRID ORCS
Library: MusCK 2.0 (CRISPRn, knockout, Cas9)
Format: in vivo, positive and negative selection
Genes scored: 83
Analysis: MaGeCK
Hit criterion: Score.2 (p-Value) < 0.001 OR Score.4 (p-Value) < 0.001
Study: Wang X (2021), PMID 34582788

Authors inspected sgRNAs depleted from tumors in wild-type immunocompetent hosts, pre-vaccinated with ovalbumin and monoclonal anti-PD-1 treatment compared to nude immunodeficient mice to reveal key genes promoting immune evasion in 4T1 cancer cells and factors that affect antigen-specific T-cell immunity through the PD-1/PD-L1 axis|Significant negative score indicates depletion of sgRNA in wt compared to immuno-deficent host

Hits (6):
- Cop1 (COP1, E3 ubiquitin ligase): MAGeCK neg score 2.01e-14
- Zmym2 (zinc finger, MYM-type 2): MAGeCK neg score 2.79e-06
- Irf1 (interferon regulatory factor 1): MAGeCK neg score 2.8e-05
- Trim24 (tripartite motif-containing 24): MAGeCK neg score 0.000101
- Stat1 (signal transducer and activator of transcription 1): MAGeCK neg score 0.000149
- B2m (beta-2 microglobulin): MAGeCK neg score 0.978

Cells: 4T1 (Breast Adenocarcinoma Cell Line)
Setup: Implantation to Mouse Model, 16 Days, BALB/c +OVA+anti-PD-1 antibody VS. BALB/c Foxn1nu/nu hosts
Phenotype: tumorigenicity
